Organism: Homo sapiens
Source: Harmonizome dataset NIBR DRUG-seq U2OS MoA Box Gene Expression Profiles
Set type: drug perturbation
Association: gene-drug perturbation associations by differential expression of gene following drug perturbation
Measurement: gene expression by RNA-seq

Increased expression (24):
DHRS2 CALU MYL2 RPS15A UQCRQ MTHFD1 NONO BATF THOC6 TIMM8B CALM2 MRPL14 LGALS1 UBB PSMD12 CCT7 PSMC3 RPL35 FAU NAA38 PSME1 RUVBL2 TMSB10 VCX

Decreased expression (18):
- RPS7 (ribosomal protein S7)
- PIEZO1 (piezo type mechanosensitive ion channel component 1 (Er blood group))
- TXNRD2 (thioredoxin reductase 2)
- EHD1 (EH domain containing 1)
- RCC1L (RCC1 like)
- VEGFA (vascular endothelial growth factor A)
- TXNRD1 (thioredoxin reductase 1)
- CRELD1 (CRELD disulfide isomerase 1)
- MYH10 (myosin heavy chain 10)
- SFSWAP (splicing factor SWAP)
- TMEM87B (transmembrane protein 87B)
- SRGAP2C (SLIT-ROBO Rho GTPase activating protein 2C)
- RASSF1 (Ras association domain family member 1)
- TBPL1 (TATA-box binding protein like 1)
- USP22 (ubiquitin specific peptidase 22)
- FBXL12 (F-box and leucine rich repeat protein 12)
- ST3GAL1 (ST3 beta-galactoside alpha-2,3-sialyltransferase 1)
- IVNS1ABP (influenza virus NS1A binding protein)

Gene list: BE-37-IC77_0.01uM
Dose=0.01uM, Oleanolic Acid, G-Protein Coupled Bile Acid Receptor 1 Agonists;Protein Tyrosine Phosphatase PTP-1B Inhibitors;LDL Antioxidants;Insulin Secretagogues;Secretory Phospholipase A2 (sPLA2) Inhibitors targeting PLA2G2A, PTPN1, PTPN2, AKR1B10, GPBAR1 (Novartis, 10494)
Link: https://pubchem.ncbi.nlm.nih.gov/compound/10494
